SLC6A6
Homo sapiens, CM4AI KOLF21J CRISPRi Gene Perturbation Atlas, Harmonizome

Up-regulated genes (198):
ABCB1 ACE ACOT1 ADAP1 ADGB AMPD1 AQP1 ARRDC2 ASTN1 AVP BBS9 BCL2L15 BFSP2 BIRC3 BIVM BTG4 C1QTNF9B C5orf58 C5orf63 C7orf57 C9orf43 CALR3 CAPN7 CARD18 CATSPERQ
CBX8 CCDC38 CCNI2 CD34 CDH22 CEBPA CER1 CFAP210 CFAP299 CFHR3 CLDN9 CLNK CMTM1 COL1A2 CPEB3 CRB1 CRTC2 CTDSPL2 CTRL CTSE CYP2D6 CYP2F1 DCAF12L2 DENND3 DGKG
EFCAB12 EIF2S3B EIF3CL EN1 ENTPD8 EPO FAIM2 FAM177A1 FBXL8 FCER1G FCN3 FGF23 FKBP1C FLACC1 FNDC1 FOLH1 FUT6 GALNT15 GALNTL5 GARIN2 GBX1 GET1 GOLGA4 GPR21 GREM1
GSTM3 GUCY1A2 H3-3A HCRTR2 HLA-DQA2 HSF5 IGDCC3 IL1R1 IRAG2 IRX5 ITGA1 ITGB3 KCNV1 KRTAP13-4 LCP2 LEFTY2 LGI1 LOC112694756 LPA LRRC3 LTB4R2 MB MBLAC1 MEX3B MINDY4B
MYH3 MYL10 MYOT NDUFA3 NDUFB4 NFIX NLRP6 NOTUM NR1H4 NUP54 NUTM2D OGA OIT3 OMG OPTC OR1D2 OR52N4 OTUD6A OXR1 P2RX2 PABPC1L2A PADI6 PCBP3 PDE1B PGBDF
PHF8 PIGZ PJA2 PLGLB2 PNMA6F POLR2J2 POM121L2 POTEJ PPP4R4 PROKR1 PRSS35 PTP4A1 RAET1E RBBP8NL RDH11 RHOXF1 RIMBP2 RPAP3 RTCA RUFY4 S100A4 SAA4 SAXO5 SCAF4 SERPINB6
SGCG SHISAL2A SIGLEC9 SIM1 SIRPB2 SLC13A1 SLC17A8 SLC23A3 SLC25A33 SLC25A45 SLC30A2 SLC47A2 SMIM5 SPCS2 STAP1 STIP1 SUPT20HL1 SUSD2 TBXA2R TEX48 TLR4 TMEM176B TMEM213 TMEM217 TMIGD2
TNFSF10 TNFSF4 TPTE TSEN34 TSPAN19 UCN UMODL1 UNC5A UNC5C USO1 VWA3B WEE2 WFDC9 YPEL4 ZFP14 ZFPM1 ZNF23 ZNF335 ZNF396 ZNF527 ZNF534 ZNF641 ZNF737
